# MW-STK33-2A

Organism: Homo sapiens
Source: Enrichr library LINCS L1000 Chem Pert Consensus Sigs
Set type: genes differentially expressed after treatment with a drug or compound
Resource: https://maayanlab.cloud/sigcom-lincs/#/Download

Up-regulated or higher (245):
ZNF804A, GTSE1, MOSPD1, MTERF3, RPF1, TWIST1, ITGBL1, ORM1, SLCO4A1, ZBTB18, FABP4, BMP2, GALNS, KLF5, TACC3, DNTTIP2, ALB, CEACAM1, NTS, TYMP, CD36, HSPA1A, ICAM2, CEBPG, RYBP,
CXCL14, ANKRD12, S100A12, CYTIP, ZBTB7A, JMJD6, PTX3, CLC, MICAL2, PF4, TYRP1, G0S2, APOA2, E2F3, MT1F, CDK5RAP3, CRK, ZSWIM8, CCDC86, INHBB, CDC34, CHAC1, NPIPA1, TUBB2A, CDA,
DDIT3, KCTD5, RPS27L, PLAUR, ZNF331, DNAJC2, COX7B, COMP, SPRY2, DNAJB2, MAN2A2, DUSP3, DDX39A, MT1M, BCL2A1, DEFA4, GLA, GNA11, TICAM1, P4HTM, CDKN1B, SYNJ2, PDCD10, PRG2, BRD4,
RRAGC, MT1E, ENPP1, HAL, CCNL2, CRYBG3, LRRC15, RBP4, SPINK1, CLGN, MAP7D1, PILRB, KDM3A, EVI2A, FOSL1, TREM1, UQCRH, PIEZO1, RSRP1, TUT7, DPYSL4, ZNF586, HSP90AA1, RND3, MMD,
MFSD12, ITGB1BP1, PTRH2, CNOT3, BANP, ASNS, RGCC, MICB, RIOX2, TUBB4B, ATP6V1G1, SCG5, IFRD1, ZNF211, ELF5, TMEM158, HSPA8, AHSG, UGCG, PCGF1, USP7, HOMER1, EIF5, TTC39A, CKS2,
AKAP8L, RELB, CAMP, PDPK1, NUP93, NUP58, FCN1, PLIN2, RIPK2, LSS, CHI3L1, ESF1, FTH1, SNAPC1, RUBCNL, ATG4B, MMP3, CXCL8, MT1X, NXF1, S100P, ATF4, ERF, DLK1, RETREG2,
NSMF, AQP9, PPBP, STC2, ZNF91, APOBEC3A, FST, PLBD1, APOC3, CHERP, CRELD2, BCAT1, RPL36, TIAL1, MT1HL1, APLP1, EREG, TUBA4A, NDC80, CEACAM8, ID1, S100A6, TUBB3, ATF5, GAL,
KLF10, FLG, PGGHG, MT1H, KRT23, ARL4A, MYBL1, TIGAR, MT1G, GPX7, ABHD5, SCO2, SNRNP70, CDC42BPB, UROD, HP, UTP11, ATP6V0B, RANGAP1, GNL2, AURKA, CCDC93, LMNA, CBR3, HGS,
INTS6, ARG1, GTF3A, ENC1, AGO2, HAUS3, SAC3D1, PLEKHM2, IFI6, TXNDC9, PPIF, KLF13, SLC30A1, SLC7A8, RBM34, LYPD1, CHORDC1, PHF1, C5AR1, ALCAM, GSTM3, EPHA3, CXCL3, ZMYM2, HSPH1,
HBEGF, BIK, DSC1, KIF14, NSA2, CD9, OSBPL2, ZNF593, BPI, PRPF3, LRRN3, MS4A3, CDCA8, BID, ZFP36L2, TPST2, ZCCHC14, BIRC2, CBLB, DHX34

Down-regulated or lower (250):
ABCA8, ABCG2, ACTA2, ACTG2, ADA2, ADAMTS1, ADGRG6, ADH1B, AEBP1, AGT, AGTR1, AKAP12, AKR1B1, AKR1B10, ALDH1A1, ALDH1A2, ALDH1A3, ALDH1L1, ALDH3A1, ALDH3A2, AMACR, ANXA9, APOD, AQP1, AQP3,
ARHGDIB, B4GALT5, B4GAT1, BACE2, BBOX1, C1QA, C1QB, C1R, C1RL, C1S, C3, C7, CADPS2, CALML3, CAMK2N1, CCNB1IP1, CD200, CD34, CD93, CD99, CDH5, CDK1, CETN2, CFH, CFI,
CLCA4, CLDN7, CLIC4, CNN1, COL15A1, COL3A1, COXFA4L2, CRNN, CRYBG1, CSRP1, CSTA, CTNNB1, CTSC, CTSH, CX3CR1, CXCL12, CYB5A, CYFIP1, DES, DHRS2, DHRS3, DLD, DMD, DNAJC12, DSP,
ECM2, EHBP1, ELF3, ELP5, EMX2, ENPEP, FABP7, FAM149A, FBLN5, FCGBP, FHL1, FMOD, FXYD1, FXYD2, FXYD5, FXYD6, GALNT12, GALNT7, GATM, GLRX, GPX3, GSTA1, GSTA4, GYPC, HLA-DPA1,
HLA-DQA1, HPGD, HSPB8, ID4, IDH1, IFI16, IFITM2, IFITM3, IGFBP2, IGFBP5, IGFBP6, IKBKE, ISLR, ITM2A, KCNJ16, KCTD3, KMO, KRT13, KRT15, KRT18, KRT19, KRT6A, KRT6B, KYNU, LAIR1,
LAMA4, LAMB1, LAMC1, LDB2, LGALS9, LIMA1, LIMCH1, LMOD1, LXN, LY6E, MAOB, MCAM, MEIS1, MFAP4, MGP, MGST2, MOXD1, MPZL2, MS4A6A, MSMB, MTUS1, MYH11, NDRG2, NEDD9, NHERF1,
NID2, NR2F1, NR2F2, NRCAM, NREP, NRIP1, NRP1, NUSAP1, OAT, OGN, OLFML3, OPN3, ORAI3, OSR2, P2RY14, PARVA, PBX1, PCLAF, PCP4, PDGFRL, PIGB, PIGP, PLA2G2A, PLAT, PLCB1,
PLN, PPP1R3C, PSIP1, PTGIS, PTPRM, PXDN, PXMP2, RAB25, RARRES1, RARRES2, RASGRP1, RBP1, RBPMS, RFC2, RGS1, RHCG, RHOBTB3, RIPK4, RNASET2, RPS4Y1, S100A14, S100A7, S100A8, SCNN1A, SELENOT,
SERPINA3, SERPINB3, SERPINB9, SERPINE2, SETBP1, SFRP1, SLC15A2, SLC16A4, SLC17A3, SLC1A1, SLC22A5, SLC3A1, SLC4A4, SPARCL1, SPON1, SRGN, SRPX, SSPN, STC1, SVIL, TACSTD2, TCF21, TCTA, TFPI, TFPI2,
THBS2, TMED10, TMEM14A, TMEM230, TMPRSS11E, TNFSF10, TNS1, TOP2A, TPD52L1, TPPP3, TRAF3IP2, TRIM16, TSPAN1, TSPAN6, TSPAN7, UBE2A, UQCRC2, VCAM1, VLDLR, WEE1, WFDC2, WLS, WWTR1, ZBTB20, ZFPM2
